Organism: Homo sapiens
Source: CM4AI KOLF21J CRISPRi Gene Perturbation Atlas, Harmonizome

Up-regulated genes (208):
LMOD3, KCNJ15, CPA2, C18orf63, NFE2, FNDC9, REC114, AP3M1, NKX6-2, CWC22, C8orf48, TNPO1, TMEM151B, WDR38, APOBEC1, SPEF2, OPRK1, FGR, GPR37L1, STAP2, PDZD4, NR0B1, DOCK11, RGS9BP, CFHR4,
ACSL5, GRPEL1, DLC1, SLC5A11, LY6G6C, PRH2, YWHAB, C10orf67, FLG2, MGP, FGF20, HTR4, ARHGDIA, PRELP, ATXN7L1, DSG1, MEF2B, HMX1, ELOB, RHAG, IL2RA, JPT1, TMBIM4, PRPF19, IBA57,
NOTCH2NLC, TMEM71, OR10H5, SMIM34, IL17REL, HMOX1, SLX1B, PSCA, PLGLB2, ACBD6, TMEM236, SMG7, TMEM40, TBC1D7-LOC100130357, ANGPTL8, RTP3, TLR6, NUTM2D, CABP2, MS4A5, LRRC63, CDH11, TCF21, PPM1M, TMOD4,
ITGB5, HES3, SDHAF1, LMNTD2, FGD2, CRYBB3, C9orf50, BCO1, LRRC74A, CCDC83, TCF24, SULT6B1, AIDA, H3C13, TMEM45B, DUSP15, C2orf66, FAM167A, SULT1C3, MZB1, CLEC12A, RFPL2, AXDND1, TMEM156, SLC22A24,
CGB7, PTP4A1, CWH43, GIMAP4, SGCA, LGALS14, TTC16, DLK1, CCDC187, DEFB123, ISLR, TACSTD2, HLA-C, ANKK1, C11orf16, MYH15, SLC22A25, ATP1A4, CISD2, NPIPB9, SLC17A8, ESAM, DDX43, ZNF541, PTPRH,
DNAAF6, PAK5, PHACTR3, SLC45A1, ZNF417, LTBP2, UTS2R, MAGEA12, PLAAT3, GAST, PLCZ1, XCR1, C2CD5, TIRAP, NEURL2, TSSK4, SLC22A11, DSN1, FAM216B, SOST, IL23R, ENPP3, RECK, SIRPB2, ARID2,
SLC38A10, MSC, SLA, APOBEC3H, CD24, MAMDC4, SPATA22, TLR7, CERKL, KCP, RNF148, RARG, HSFX4, SERPINA10, GDF10, RGPD3, FZR1, KATNIP, AMBRA1, WASF1, KLK12, PTH2, PABPC4L, RAB2A, EBI3,
CELF6, PDE5A, PRSS35, C1QTNF9B, TMEM89, MAGEB2, ZNF492, BMP5, NT5DC4, CNDP2, C8G, KHDC3L, TYROBP, SVEP1, NANOS3, CBLL1, LMX1A, DNAAF1, CHRFAM7A, SMIM45, BTC, FAM186B, OR13G1, MISP, UNC93A,
FGF7, REN, OR52E5, C2orf80, CD69, PTGDR, MCAT, ANKFY1

Silenced gene: TK1
